Set: LJP009 HT29 24H-regorafenib-10
Species: Homo sapiens
Database: Enrichr library LINCS L1000 Chem Pert
Set type: genes differentially expressed after treatment with a drug or compound
Resource: https://clue.io/

Up-regulated or higher (153):
ABAT, ABCG2, ACKR3, ACSF2, ADD3, ADO, AGR2, AKR1A1, AKR1C3, ALDH7A1, ANKRD10, ANPEP, AOC1, AQP1, ARMCX1, ARMCX3, ARMCX6, BASP1, BBOF1, BEX1, BEX4, CAPG, CAPN3, CCDC92, CCNG2,
CCPG1, CD24, CDKN2C, CEACAM6, CLCA1, CMAHP, CREB3L2, CRISP3, CTSH, CYBA, CYP2B7P, DDIT4, DDX3Y, DECR1, DNAJB2, EHF, EPHX1, ERBB2, ERBB3, F13A1, FAM114A1, FCER1G, FCGBP, FGFR2, FOXO4,
FZD2, GABRP, GALNT12, GCNT3, GDF15, GFPT1, GLRX, GPATCH8, GRAMD2B, GSDMB, GSN, H1-0, HLA-DQA1, HLA-E, HSD17B11, IDS, IFI27, IFI44L, IFI6, ISG15, ITM2A, ITM2C, KDELR3, KRT19, LAMP2,
LCN2, LGALS1, MAGED1, MAGED2, MAOA, MFAP5, MGST3, MVP, MYO6, N4BP2L2, NBPF10, NDRG2, NEAT1, NIPSNAP1, NLGN4X, NPC2, NUCB2, NUPR1, OLFM4, PAN2, PBLD, PCGF2, PCK2, PDZK1IP1, PHGDH,
PHYH, PIK3R1, PJA2, PLCB4, PLEKHB1, PPM1H, PROM1, PROS1, PRSS8, PSMB8, QPCT, QPRT, RABAC1, RAP1GAP, RARRES1, RHOBTB3, RNASE4, RPS6KA2, RSRP1, S100A11, SEC31A, SECISBP2L, SERPINA1, SH3YL1, SLC26A2,
SLC2A10, SLC35A3, SLC44A4, SLC4A4, SLC6A14, SMCO4, SOX4, SPINT1, SQSTM1, SULT1A1, SYNE2, SYT17, TBC1D8B, TCFL5, TFF3, TIMP1, TMC5, TNFSF10, TOX, TOX3, TPP1, TSPAN13, TSPAN31, VAT1, VPS13B,
WDTC1, WFDC2, ZHX2

Down-regulated or lower (87):
ABCE1, ADISSP, AREG, ARHGDIA, ARPP19, BIRC5, BOP1, BYSL, C1QBP, CALM3, CCDC86, CCNA2, CD36, CDC6, CENPE, CENPU, CKS2, COL6A1, CTNNAL1, CYCS, DDX10, DDX21, DPH2, DUSP6, EIF1AX,
EREG, EXOSC5, FASN, FEN1, FGFBP1, FOSL1, GAL, GCH1, GINS2, GPRC5A, GRWD1, HNRNPAB, HSPD1, IER3, IFRD2, IL13RA2, INPP1, ISOC1, KIF18A, KIF20A, KLF10, KPNA2, MCM10, MCM4, MCM6,
MRTO4, MYC, NME1, NOLC1, NOP16, NOP56, NPTX2, ODC1, OIP5, PAICS, PAK1IP1, PDLIM1, PHLDA1, PLK1, POLR1G, PPARG, PPAT, PRPF4, PUS7, RAN, RPP40, RRS1, SCD, SERPING1, SHC1,
SLC5A6, SMC1A, SNRPB, SPARCL1, SPON1, SPRY2, SRM, SRSF2, TMEM158, TMEM97, XIST, YRDC
